Bimiralisib_SNU-1
Homo sapiens, Harmonizome dataset Tahoe Therapeutics Tahoe 100M Perturbation Atlas

Bimiralisib perturbation in SNU-1 cell line (Tahoe Therapeutics)

Set type: drug perturbation
Association: gene-drug perturbation associations by differential expression of gene following drug perturbation
Measurement: gene expression by RNA-seq

Increased expression (100):
- PDE4B (phosphodiesterase 4B)
- ENOX1 (ecto-NOX disulfide-thiol exchanger 1)
- NFAT5 (nuclear factor of activated T cells 5)
- VCL (vinculin)
- PDGFC (platelet derived growth factor C)
- SOX6 (SRY-box transcription factor 6)
- BNIP3 (BCL2 interacting protein 3)
- PDE4D (phosphodiesterase 4D)
- EGFR (epidermal growth factor receptor)
- ZNF608 (zinc finger protein 608)
- HDAC9 (histone deacetylase 9)
- ZEB1 (zinc finger E-box binding homeobox 1)
- CRIM1 (cysteine rich transmembrane BMP regulator 1)
- EZR (ezrin)
- GLI3 (GLI family zinc finger 3)
- CITED2 (Cbp/p300 interacting transactivator with ED-rich tail 2)
- NCEH1 (neutral cholesterol ester hydrolase 1)
- B3GALT1 (beta-1,3-galactosyltransferase 1)
- RPL26 (ribosomal protein L26)
- PRELID2 (PRELI domain containing 2)
- TJP1 (tight junction protein 1)
- MYO5C (myosin VC)
- HSPB1 (heat shock protein family B (small) member 1)
- ANXA1 (annexin A1)
- RPS8 (ribosomal protein S8)
- BMP2K (BMP2 inducible kinase)
- ARIH1 (ariadne RBR E3 ubiquitin protein ligase 1)
- TEAD1 (TEA domain transcription factor 1)
- NBEA (neurobeachin)
- RPS2 (ribosomal protein S2)
- DLG1 (discs large MAGUK scaffold protein 1)
- FOXP1 (forkhead box P1)
- TSC22D1 (TSC22 domain family member 1)
- SPATS2L (spermatogenesis associated serine rich 2 like)
- TM4SF1 (transmembrane 4 L six family member 1)
- RBMS3 (RNA binding motif single stranded interacting protein 3)
- SPTAN1 (spectrin alpha, non-erythrocytic 1)
- RPL18 (ribosomal protein L18)
- KPNA4 (karyopherin subunit alpha 4)
- H1-4 (H1.4 linker histone, cluster member)
- EML4 (EMAP like 4)
- RPL7 (ribosomal protein L7)
- PPP1R15A (protein phosphatase 1 regulatory subunit 15A)
- MBNL2 (muscleblind like splicing regulator 2)
- GALNT5 (polypeptide N-acetylgalactosaminyltransferase 5)
- CSNK1A1 (casein kinase 1 alpha 1)
- RPL12 (ribosomal protein L12)
- PLK2 (polo like kinase 2)
- PYGB (glycogen phosphorylase B)
- SLC9D1 (solute carrier family 9 member D1)
- RIPOR2 (RHO family interacting cell polarization regulator 2)
- AHNAK (AHNAK nucleoprotein)
- SDK1 (sidekick cell adhesion molecule 1)
- RPS6 (ribosomal protein S6)
- TRIM24 (tripartite motif containing 24)
- SERPINB6 (serpin family B member 6)
- NUP153 (nucleoporin 153)
- CAVIN2 (caveolae associated protein 2)
- RPS12 (ribosomal protein S12)
- ARHGAP5 (Rho GTPase activating protein 5)
- TASOR2 (transcription activation suppressor family member 2)
- HIVEP2 (HIVEP zinc finger 2)
- MICAL2 (microtubule associated monooxygenase, calponin and LIM domain containing 2)
- ZNF638 (zinc finger protein 638)
- VMP1 (vacuole membrane protein 1)
- DUSP4 (dual specificity phosphatase 4)
- BCKDHB (branched chain keto acid dehydrogenase E1 subunit beta)
- TCF7L2 (transcription factor 7 like 2)
- HNRNPU (heterogeneous nuclear ribonucleoprotein U)
- JMJD1C (jumonji domain containing 1C)
- CAMTA1 (calmodulin binding transcription activator 1)
- MYCBP2 (MYC binding protein 2)
- GLI2 (GLI family zinc finger 2)
- SRGAP1 (SLIT-ROBO Rho GTPase activating protein 1)
- ZNF217 (zinc finger protein 217)
- TMEM65 (transmembrane protein 65)
- SSBP2 (single stranded DNA binding protein 2)
- ARID1A (AT-rich interaction domain 1A)
- XKR6 (XK related 6)
- NFE2L1 (NFE2 like bZIP transcription factor 1)
- RPLP2 (ribosomal protein lateral stalk subunit P2)
- ATP6V0A1 (ATPase H+ transporting V0 subunit a1)
- ALDH1A2 (aldehyde dehydrogenase 1 family member A2)
- RPL32 (ribosomal protein L32)
- PTTG1IP (PTTG1 interacting protein)
- BNIP3L (BCL2 interacting protein 3 like)
- XRN1 (5'-3' exoribonuclease 1)
- FAM91A1 (family with sequence similarity 91 member A1)
- TGFBR3 (transforming growth factor beta receptor 3)
- GBE1 (1,4-alpha-glucan branching enzyme 1)
- MLIP (muscular LMNA interacting protein)
- CAMK1D (calcium/calmodulin dependent protein kinase ID)
- NPM1 (nucleophosmin 1)
- RFX3 (regulatory factor X3)
- MXI1 (MAX interactor 1, dimerization protein)
- RPL21 (ribosomal protein L21)
- ARL4C (ARF like GTPase 4C)
- SENP5 (SUMO specific peptidase 5)
- RACK1 (receptor for activated C kinase 1)
- FER1L6 (fer-1 like family member 6)

Decreased expression (100):
PTMA, GAPDH, PKM, INPP4B, RPL35A, HSPD1, MTHFD1L, ERO1A, SCD, RBM39, HSPA5, HSP90B1, POTEF, PFN1, S100A6, CPED1, EIF4A2, FHIT, PHLDA1, VIM, RPL9, DIAPH3, WDR45B, ACTG1, PRDX2,
TMSB10, FTL, TAF1D, TOP2A, PABPC1, ATP5F1B, HNRNPA2B1, RBPJ, MED13L, TMSB4X, HSPA9, EIF4A1, ADAM9, NAMPT, SMC3, NDRG1, RPL13A, PDIA3, CAMK2D, N4BP2L2, BIRC6, ZCCHC7, KPNB1, FKBP10, ASAP1,
ZBTB20, P4HB, UBE2D3, EEF2, DDX17, HMGCS1, TPT1, RPL27A, HLA-B, RAB7A, AP3B1, HLA-E, SLC25A5, LOC112694756, HNRNPK, KDM3A, MAP1LC3B, SUPT3H, ZMYND8, GNPDA1, SRP54, TNRC6B, SS18, DARS1, CCNL1,
GNAS, GOLGA4, NF1, PCBP2, PPP2R2A, SEC31A, SERPINB1, EVI5, MORF4L1, RPS19, LOC102724023, STAG2, ZNF207, BAZ2A, POLR2A, SREBF2, CRPPA, FUBP1, ADAM17, STAT1, ELOVL5, UBA6, ASXL1, MEF2A, ARL6IP1
